LJP006 LNCAP 24H-GSK-2126458-10
Homo sapiens, Enrichr library LINCS L1000 Chem Pert

Set type: genes differentially expressed after treatment with a drug or compound
Resource: https://clue.io/

Up-regulated or higher (136):
A2M AAMDC ABCA1 ATG12 BAALC BCL3 BHLHE41 BNIP3L BPTF C1QA C2 CCL4 CD163 CD44 CD74 CDK19 CEMIP2 CES1 CFB CHI3L1 CP CSNK2A2 CTSB DEPP1 DUSP1
EDN3 EDNRA ELF4 EMX2 ENC1 ENO2 ENPP2 EPAS1 ERBB3 FADS3 FCER1G FCGR2A FGFR2 FGFR3 FLOT1 FOS FOXN3 GAB2 GPNMB GPR37 GREM1 HBP1 HLA-A HLA-B HLA-C
HLA-DPA1 HLA-E HMOX1 HOPX HP HSD17B6 ID4 IDS IGFBP3 IRS2 JUN KLHL24 LCN2 LDB2 LGALS3 LGALS8 LGMN LOC100505650 LYN MAFF MAN1A1 MAN2A1 MARCKS MFAP5 MLPH
MMP1 MT1E MXI1 NINJ2 NOP53 NUCB1 OPTN OSBPL10 PAWR PCSK5 PDLIM5 PIK3CA PLBD1 PLIN2 PLPP3 POLD4 PTEN PTN RANBP9 RASGRP1 RB1CC1 RBPMS RHOV RNASE1 RPL38
SAT1 SCGB1D2 SCGB2A2 SCYL3 SELENOP SEMA4C SERPINA3 SFN SLC1A3 SMAD7 SMYD2 SOD2 SORBS1 SPARCL1 SPATA20 SPTAN1 SPTBN1 SQSTM1 STON1 STX1A SYT17 TGM2 TLE1 TLN1 TPP1
TTC17 TYROBP VEGFA WAC WASHC4 WNK1 XIST YBX3 ZKSCAN1 ZNF292 ZNF91

Down-regulated or lower (77):
- ACOT7 (acyl-CoA thioesterase 7)
- ADGRG6 (adhesion G protein-coupled receptor G6)
- ALCAM (activated leukocyte cell adhesion molecule)
- ALDH18A1 (aldehyde dehydrogenase 18 family member A1)
- ANXA6 (annexin A6)
- ASNS (asparagine synthetase (glutamine-hydrolyzing))
- ATF5 (activating transcription factor 5)
- BAG3 (BAG cochaperone 3)
- BIRC5 (baculoviral IAP repeat containing 5)
- C7 (complement C7)
- CCL19 (C-C motif chemokine ligand 19)
- CCNA2 (cyclin A2)
- CCND1 (cyclin D1)
- CCR2 (C-C motif chemokine receptor 2)
- CDC25A (cell division cycle 25A)
- CDCA4 (cell division cycle associated 4)
- CDK1 (cyclin dependent kinase 1)
- CDK4 (cyclin dependent kinase 4)
- CHEK2 (checkpoint kinase 2)
- COMMD8 (COMM domain containing 8)
- DBI (diazepam binding inhibitor, acyl-CoA binding protein)
- DDC (dopa decarboxylase)
- DDIT4 (DNA damage inducible transcript 4)
- DKK1 (dickkopf Wnt signaling pathway inhibitor 1)
- EIF4EBP1 (eukaryotic translation initiation factor 4E binding protein 1)
- EZH2 (enhancer of zeste 2 polycomb repressive complex 2 subunit)
- FEN1 (flap structure-specific endonuclease 1)
- G3BP1 (G3BP stress granule assembly factor 1)
- GATA3 (GATA binding protein 3)
- GCH1 (GTP cyclohydrolase 1)
- GGCT (gamma-glutamylcyclotransferase)
- GSTM3 (glutathione S-transferase mu 3)
- HOXC6 (homeobox C6)
- IDI1 (isopentenyl-diphosphate delta isomerase 1)
- INPP4B (inositol polyphosphate-4-phosphatase type II B)
- IRX5 (iroquois homeobox 5)
- LAPTM4B (lysosomal protein transmembrane 4 beta)
- LMNB1 (lamin B1)
- LSM4 (LSM4 homolog, U6 small nuclear RNA and mRNA degradation associated)
- LSM5 (LSM5 homolog, U6 small nuclear RNA and mRNA degradation associated)
- MELK (maternal embryonic leucine zipper kinase)
- MFAP4 (microfibril associated protein 4)
- MGP (matrix Gla protein)
- MLF1 (myeloid leukemia factor 1)
- MYCBP (MYC binding protein)
- NET1 (neuroepithelial cell transforming 1)
- NUP93 (nucleoporin 93)
- ODC1 (ornithine decarboxylase 1)
- OLFM1 (olfactomedin 1)
- PHGDH (phosphoglycerate dehydrogenase)
- PKIA (cAMP-dependent protein kinase inhibitor alpha)
- PLAC8 (placenta associated 8)
- PLK1 (polo like kinase 1)
- PNP (purine nucleoside phosphorylase)
- POLE2 (DNA polymerase epsilon 2, accessory subunit)
- PSAT1 (phosphoserine aminotransferase 1)
- PTGDS (prostaglandin D2 synthase)
- RDH11 (retinol dehydrogenase 11)
- RFX5 (regulatory factor X5)
- RPL39L (ribosomal protein L39 like)
- RUVBL1 (RuvB like AAA ATPase 1)
- SKIC8 (SKI8 subunit of superkiller complex)
- SLC37A4 (solute carrier family 37 member 4)
- SNAP25 (synaptosome associated protein 25)
- SNRPG (small nuclear ribonucleoprotein polypeptide G)
- SORD (sorbitol dehydrogenase)
- SPINT2 (serine peptidase inhibitor, Kunitz type 2)
- TCN1 (transcobalamin 1)
- TFAP2B (transcription factor AP-2 beta)
- TIMM8B (translocase of inner mitochondrial membrane 8 homolog B)
- TMEM97 (transmembrane protein 97)
- TMPO (thymopoietin)
- TOB1 (transducer of ERBB2, 1)
- TRAF3IP3 (TRAF3 interacting protein 3)
- UCHL1 (ubiquitin C-terminal hydrolase L1)
- UGT2B17 (UDP glucuronosyltransferase family 2 member B17)
- ZBTB18 (zinc finger and BTB domain containing 18)
